LJP005 HS578T 3H-tozasertib-10
Homo sapiens, Enrichr library LINCS L1000 Chem Pert

Set type: genes differentially expressed after treatment with a drug or compound
Resource: https://clue.io/

Up-regulated or higher (36):
- RHOBTB3 (Rho related BTB domain containing 3)
- SPON1 (spondin 1)
- SFRP4 (secreted frizzled related protein 4)
- LUM (lumican)
- G0S2 (G0/G1 switch 2)
- NEFH (neurofilament heavy chain)
- SIRT3 (sirtuin 3)
- DCN (decorin)
- IGKC (immunoglobulin kappa constant)
- SCUBE2 (signal peptide, CUB domain and EGF like domain containing 2)
- LY75 (lymphocyte antigen 75)
- DLK1 (delta like non-canonical Notch ligand 1)
- CCND2 (cyclin D2)
- QPCT (glutaminyl-peptide cyclotransferase)
- RARRES2 (retinoic acid receptor responder 2)
- FOLR1 (folate receptor alpha)
- RARRES1 (retinoic acid receptor responder 1)
- SLC2A10 (solute carrier family 2 member 10)
- KRT19 (keratin 19)
- APOL1 (apolipoprotein L1)
- LPL (lipoprotein lipase)
- SLC7A8 (solute carrier family 7 member 8)
- IGL (immunoglobulin lambda locus)
- GALC (galactosylceramidase)
- MXRA5 (matrix remodeling associated 5)
- ITM2A (integral membrane protein 2A)
- ADAM10 (ADAM metallopeptidase domain 10)
- HMOX1 (heme oxygenase 1)
- BTBD3 (BTB domain containing 3)
- CXCL14 (C-X-C motif chemokine ligand 14)
- HSD11B1 (hydroxysteroid 11-beta dehydrogenase 1)
- GALNT12 (polypeptide N-acetylgalactosaminyltransferase 12)
- GSTT1 (glutathione S-transferase theta 1)
- CXCR4 (C-X-C motif chemokine receptor 4)
- TSPAN13 (tetraspanin 13)
- GLUL (glutamate-ammonia ligase)

Down-regulated or lower (31):
AXL, CALML5, CAV1, CCL2, CCNE2, CSRP1, DIPK1A, DLC1, DUSP14, EFNB2, EREG, FKBP11, FOSL1, G3BP1, GREM1, HHEX, IER3, KRT81, LTB, MAP1B, NME1, NQO1, PCK1, PHLDA2, PODXL,
SAMD4A, STC1, TCFL5, TLR4, TPM2, ZDHHC6
